Gene list: Atazanavir (sulfate)_hTERT-HPNE
Species: Homo sapiens
Database: Harmonizome dataset Tahoe Therapeutics Tahoe 100M Perturbation Atlas
Description: Atazanavir (sulfate) perturbation in hTERT-HPNE cell line (Tahoe Therapeutics)
Set type: drug perturbation
Association: gene-drug perturbation associations by differential expression of gene following drug perturbation
Measurement: gene expression by RNA-seq

Increased expression (100):
INHBA, TRIO, KCNMA1, SOD2, REV3L, GBE1, HIPK2, GOLGA4, ELL2, FAM13A, SERPINE1, MMAB, COL1A2, UACA, TMEM165, RTN4, DSCAM, NAMPT, RUNX1, MMP1, MMP12, PGK1, WDR26, ABI3BP, WSB1,
CALU, JARID2, LIMS1, FMNL2, CENPF, RBPJ, PLOD2, FNIP1, TAS2R14, ERRFI1, CAVIN1, TRPC4, MYH9, TGFBI, P4HA1, BIRC6, STAT3, SEC24D, PLPP3, DUSP10, ABCA1, SIPA1L3, SUCO, ZNF292, NGLY1,
AFF4, RAD51B, ITPR1, PITPNC1, ARHGAP21, BHLHE40, LTBP1, NAV2, ROBO1, OGA, ANKRD12, RBMS3, FNDC3B, SLC2A13, GREM1, ITGB1, BOD1L1, RABGAP1, UGCG, CXCL8, TTC3, ITGA2, MON2, MSN, LDHA,
SOCS5, RBM39, RNF150, LOXL2, GPHN, SPAG9, CHD9, EEF1A1, CCNL1, MDM2, RAB1A, VEGFC, ERC2, USP9Y, YEATS2, PPFIA1, FN1, ESYT2, POLR2A, PRELID2, BNIP3L, SP3, TNKS, PIK3C2A, POFUT4

Decreased expression (100):
GAPDH TMSB10 HLA-B ZSWIM6 VCL CALD1 FTL EXT1 COL6A1 COL5A3 MAP4K4 SLIT2 PDE3A MT2A LOC112694756 B2M PHLDA1 COL4A1 STARD13 RPLP1 RFX8 MAP1B PALM2AKAP2 LOX ARHGAP22
ARHGAP24 RPS6 P4HB CYTH3 DIAPH2 LMNA CLIC4 WNT2B SASH1 ADGRB3 ADAMTS12 COL4A2 PDLIM5 EMP1 STXBP5 ACTN1 VMP1 ARHGAP31 COL8A1 SEMA5A RAB31 MAML3 RPS29 RSU1 SGIP1
PALLD FBN1 SLC4A7 GLIS3 FNDC3A ZEB2 FRMD4A SIK2 CCDC102B ANXA2 COL27A1 WNT5A CCL5 PRRX1 PCBP2 PTPRG SERF2 CDPF1 FERMT2 DGKH RPL19 RPL31 NABP1 EGFR AHRR
NALF1 ZEB1 CALR PPDPF TPM4 PABPC1 TGFB1 RPS23 MYO10 CD55 ZNF207 S100A6 FOS TAOK1 GNG12 IFIT2 RPLP2 FARP1 CDK14 CDH13 USP15 ETV6 RPL5 NCOR2 RPL8
